Organism: Homo sapiens
Source: Enrichr library L1000 Kinase and GPCR Perturbations
Set type: genes differentially expressed after knockdown, knockout, mutation or overexpression of the named gene
Resource: https://clue.io/

Up-regulated or higher (300):
PNMT SMCP FGF2 RPS15 HIC2 HYAL4 VSX1 CCT8 GRM7 TBX6 RPS6 UST PLA2G2E RAB33A GUCA1A TXNIP MTRF1L TRPC7 MAML3 SMIM2 TMEM120B DNAJC28 MSI1 ONECUT1 UNC13A
COL19A1 TAPT1 XIAP RPL3 CDH4 GOLGA6A RCAN1 SLC6A9 TAS2R14 ITSN2 DLGAP2 CDH9 BTG4 CFHR5 ACOX3 ZFPL1 C3orf36 GPX5 RPS6KA6 WDR45B ANKRD34C ADCYAP1R1 TRPM4 TNFRSF8 FAM224A
RBFA CPSF1 LOC100130331 ZNF471 LPAR4 STRN SPSB3 GAD2 DRD1 GFRA1 OBI1 FOXK2 GABRG2 NSUN7 CNOT4 ADAM5 MTMR10 LOC100287483 PIK3C3 QTGAL MACROH2A1 DOCK3 PARP4 RPL24 PCDH11Y
DMC1 DMPK HEXA-AS1 HAP1 PCDH11X NLGN3 OSBPL2 UBQLN4 MAPK11 SLC52A1 MAGEC1 ADAMTS6 HK1 PSG6 RTL10 CRELD1 LGALS13 APIP PDE12 DDX4 DKFZP547G183 PLXNB1 CDKL1 MSH4 COA4
LIM2 C5AR2 OR7C1 HRH4 IGFBP7 VPS33A SEC24C DIP2A CHRM3 LINC00342 MTNR1B OR2J3 TRIB3 CARD9 HNRNPC RFC1 RPS2P45 CENPE FGF22 ERBB3 CUL3 IFT25 MGC12488 APBB1IP ALOX15
P2RY4 GFI1 WRNIP1 GTF2B CDADC1 CSNK1D SMG7-AS1 SH3BGR FAM168B XCR1 WDR73 FAM204A LFNG ADAMTS20 PRKACB SSUH2 IFNA7 GRIA3 IRF2BP1 RHPN1-AS1 DIAPH2-AS1 SLC35F5 EIF5B PSMB10 UPF1
OR2H2 RIT2 HP COPE RAB40C C1orf54 PRY CTAGE11P CTAGE1 FZD8 HGS ALOXE3 PKP3 RPA4 GRIK3 TSBP1 RBM26 H2AC15 DNAH3 REN RPS3A SYN3 ETV6 NCKIPSD RFPL1S
RPL7 RNF32 RGP1 CHAT ABCC6 CYLC2 SLC2A4 TGFB2 SPICE1 LTN1 SOX1 CNGB3 HDC TMEM177 LARP7 CA5B CAMTA2 ALMS1 SLITRK2 IFRD1 MTM1 BCL10 HYDIN UQCRFS1 CRX
IDUA TGFBRAP1 GPR45 DYNC2I1 LIMD2 CNKSR2 MAPK8IP1 COLEC10 H4C13 GNAO1 H3-4 BTF3 GABRG3 ASB4 NCOA1 TAS2R7 KLF17P1 OR7E24 ZBED4 GPR85 SYNM MATN1 CBR1 PJA1 KRT12
GADD45GIP1 SLC17A2 MTF2 PNLIPRP2 DLX6 CFAP70 ADAM18 GAPDH OR6A2 SPA17 ACKR5 ZNF362 PEX5L PRPS1L1 ZNF287 WSCD2 SERGEF CEP152 SLC4A5 GALK1 BCO1 NMBR MAP1S GALR1 ZNF214
THPO NPEPL1 LOC647070 URI1 TMEM161A SLC25A30 CRYBB1 ASMT RXRG OMG NEK11 MMACHC KIF2A MARK4 LOC100507619 C1orf50 DRD4 TNNI3K MAD1L1 FOLR3 CCZ1B AIM2 HOXB8 PNO1 PRMT8
FAM117A KRTAP2-4 FRMPD4 MYF5 YIPF4 ZNF124 BTC PSG11 PPY2P FLJ11292 AKAP3 HYI GJB5 CLOCK ANXA10 MAGIX OR3A1 GPR6 EFCAB6 CDHR2 SAP30BP SH3TC1 SIRT3 PHKG2 RNF17

Down-regulated or lower (300):
AAMDC, ACAD10, ACADS, ADAMTSL2, ADI1, AFG2B, ALDOC, ALKBH4, ANTXR1, APOL1, APTX, ARF6, ARMC6, ARMC8, ARVCF, ASF1B, ATF6B, ATP1A3, ATXN10, AUNIP, BBS7, BCL11B, BDH2, BFSP1, BIRC5,
BLMH, BNIP1, BORCS8, BRD7, BRWD1, BTK, C1orf159, C2orf72, CACNG1, CASP6, CAT, CBFB, CCR10, CCSER2, CDC25A, CDC25C, CDC37L1, CDCA8, CEMP1, CENPS, CHAF1B, CHMP5, CIAPIN1, CIC, CIZ1,
CLSTN1, CNTLN, COL7A1, COLQ, COMMD9, COPG1, CSNK1G1, CTSL, CTSZ, CYP20A1, CYP3A43, CYP4A22, CYREN, CYTH1, DCAF11, DCAF15, DCAKD, DNAJC9, DNM1, DSPP, DST, EDAR, EDN2, EEF1AKMT2, EGFL7,
EIF4G2, ELF3, ENG, ETV5, EVC, EXOG, EXOSC2, EXTL3, EZH1, F12, FAM162A, FAM168A, FAM66D, FANCC, FBN1, FEN1, FOS, FRMD4A, FZR1, G6PD, GABRA6, GAMT, GBA1LP, GCNT4, GGA2,
GHR, GINS3, GIT1, GLP2R, GMEB1, GOSR2, GPD2, GRAMD4, GRTP1, GTF3C4, H1-4, H4C1, HCFC1, HIPK1, HMCES, HMGA1, HOXB6, HTR7P1, IER2, IKZF4, IL16, IMPG2, INAVA, INTS14, INTS7,
IPO9, ITGAE, ITGB5, KANK2, KARS1, KCNK10, KCTD17, KDM8, KIAA0930, KIFC1, KLF5, LAMA1, LDB2, LEF1, LEPROTL1, LILRB3, LMO1, LOC254896, LOC390940, LRRC19, LUM, MAP2K6, MAPRE3, MARCKSL1, MATK,
MBL1P, MEX3D, MGMT, MRC2, MTG1, MTHFD1, MTMR12, MTMR9, MUC1, MYLK, NAA35, NAE1, NAP1L4, NDST4, NET1, NFATC2IP, NFX1, NIPSNAP1, NOL9, NOX5, NPDC1, NPTXR, NPY4R, NRSN2, NT5DC2,
NUDT1, OXT, PACS2, PCYOX1, PDE11A, PEX16, PEX7, PFKM, PIK3C2B, PIP4K2B, PLAUR, PLCB2, PLCG1, PLIN2, PNMA2, POGLUT1, POLA2, POLDIP3, POLE, PRKD1, PRKD2, PRR3, PSCA, PSMB6, PSMB7,
PSMC1, PSMC3IP, PSMD7, PTENP1, PTPN6, R3HDM1, RABIF, RAC3, RAD51B, RFC5, RFX2, RNF115, RNF122, ROS1, RPL38, RPS25, RPS28, RPS6KB2, RRM1, RSF1, RTCB, SCNN1G, SEPTIN4, SGCB, SGTA,
SIRT5, SLC1A6, SLC24A1, SLC31A1, SLC35C1, SLC35E3, SLC37A4, SLC5A5, SLC67A2, SLC68A1, SLC6A16, SLC9A1, SLC9A7, SMAD4, SMAD6, SMG6, SNRNP35, SOX17, SPAG5, SPAG7, SPAG8, SPHK1, SPOUT1, STAT2, STOML2,
STRADA, SYDE1, SYNC, SYNJ2, TACC1, TBC1D13, TCL6, TCTN3, TEX261, THAP10, THOC5, TIAM1, TIMM22, TINF2, TMEM109, TMEM185B, TNNC1, TNRC6B, TOP3A, TOR1A, TP53TG5, TPI1, TRAIP, TRAK2, TRAM2,
TRDMT1, TRIM25, TRIM48, TROAP, TTLL3, TUBBP5, TWF2, UBE4A, UBOX5, UCN, UCP2, VAMP4, VN1R1, VSTM4, WFS1, WNT2B, XAF1, XRCC6, ZBTB14, ZDHHC6, ZNF135, ZNF142, ZNF155, ZNF768, ZWINT

Set: STK16 knockdown 96h A549
